Organism: Rattus norvegicus
Source: Enrichr library DrugMatrix
Set type: genes differentially expressed in rat or human cells and tissues after a compound
Resource: https://ntp.niehs.nih.gov/drugmatrix/

Up-regulated or higher (279):
Abi3bp, Ackr3, Acsl1, Acta2, Actn2, Adamtsl4, Agl, Akr1a1, Akr1b1, Alas1, Alas2, Alox15, Alpk3, Anxa1, Anxa5, Aoc3, Ap2m1, Apoe, Arap1, Arf4, Arf5, Arhgap21, Arhgef7, Atp5f1d, Atp5mc2,
Atp5pb, Bri3, C17h6orf62-ps1, C19h1orf198, C1h11orf58, Ca3, Canx, Casq2, Cavin2, Cbx6, Ccdc47, Ccdc80, Ccn3, Cd36, Cd63, Cdc42, Cfl1, Cidea, Cisd3, Ckap5, Clic2, Clic4, Clns1a, Clu, Cnn1,
Cog2, Col4a1, Col4a5, Col6a1, Copb2, Cope, Cops9, Cox18, Crat, Cspg4, Csrp1, Csrp3, Ctdsp1, Dcn, Ddx6, Degs1, Dek, Dennd2b, Dennd5a, Dhrs7c, Dkk3, Dlat, Dlc1, Dmac1, Doc2g,
Dsp, Dstn, Dusp11, Dusp3, Eif4g2, Eln, Emc10, Fam111a, Fem1b, Fgf9, Fhl1, Flna, Fmc1, Fstl1, Fth1, Furin, Gask1b, Gclm, Gda, Git1, Gja1, Golga7, Gpx3, Gstp1, Gypc,
Hacd2, Hadhb, Herpud1, Hfe, Hipk1, Hipk3, Hltf, Hopx, Hspb6, Hspb8, Htra1, Id3, Idh3g, Igfbp5, Ilk, Isca1, Itm2c, Jade1, Jam2, Jtb, Kansl2, Kat2b, Kdelr1, Klf9, Kmt2b,
Kmt5a, Lamb2, Lamtor1, Ldha, Lix1l, LOC100125365, Loxl1, Lrig3, Lrp1, Lrrfip2, Ltbp4, Lum, Lzts2, Map3k12, Map4k2, Mat2b, Mbd3, Mdh1, Med25, Mfap5, Mfn2, Mims1, Mlycd, Mmp15, Mpst,
Mrfap1, Mrpl17, Msrb1, Mtarc2, Mtus1, Mvk, Myadm, Myh11, Myh9, Mylk3, Nap1l4, Ndufa10l1, Ndufaf8, Ndufb8, Nedd4, Nedd8, Nek7, Nfkb1, Nnt, Npm1, Nr0b2, Nudt4, Numa1, Obscn, Ola1,
Os9, Osbpl9, P4hb, Pcca, Pcolce, Pdk2, Pdpk1, Penk, Pfkm, Pgam1, Pgk1, Phlda3, Phospho1, Pitpnb, Plcg1, Pln, Plpp3, Poglut3, Popdc1, Ppif, Ppp1cc, Ppp2r1b, Ppp3r1, Prdx2, Prr13,
Psmd6, Ptgis, Pttg1ip, Rab11b, Rab11fip5, Rack1, Rbpms, Rbpms2, Rcan2, RGD1561181, Rheb, Rnf10, Rpl10, Rpl10a, Rpl12, Rpl29, Rps15, Rrad, Rraga, S100a4, Scn1b, Scn7a, Sec31a, Selenop, Selenow,
Sert1, Slain2, Slc25a20, Slc25a3, Slc38a2, Slc4a3, Smad5, Smpd1, Smtn, Snx33, Sparcl1, Spcs3, Sptbn1, Srsf5, Stt3b, Tagln, Tarbp2, Tceal9, Tcp1, Tgoln2, Timm23, Tle5, Tln1, Tmed2, Tmed7,
Tmed9, Tmem14c, Tmem175, Tmem50a, Tns1, Tor1b, Tpm2, Tpm4, Tprg1l, Trak1, Trappc2, Tuba1b, Tubb4b, Ube2b, Ucp2, Unc119, Uqcc1, Uqcrc2, Vegfb, Vezf1, Vim, Vps25, Vps29, Wbp2, Wipf3,
Xpo7, Ypel3, Zeb1, Zfp219

Down-regulated or lower (320):
Dhrs11, Irf7, Rps11, Sparc, Rrp7a, Tbca, Ldaf1, Ubl3, Rere, Rps10, Bzw2, Apln, St3gal6, Sorbs2, Rnf130, Sorbs1, Eef2, Itgb1bp2, Pecr, Uqcrh, Psenen, Mtx2, Tpt1, Lamtor2, Ldhb,
Pacc1, Tsen34, Alkbh3, Lrpprc, Chmp5, Inpp5a, Tcea3, Ankrd46, Bsg, Sypl1, Fhl2, Slc4a1ap, Afg3l2, Pabir1, Ndufs6, Prph, Cited4, Rps19, Nrep, Mrpl41, Ndufs2, Rbis, Mrps28, Thap3, Sub1,
Mrpl43, Pcbp1, Qki, Slc2a4, Rbm18, Csde1, Chst10, Tmem147, Emc2, Psmb2, Pts, Ndufa3, Eef1b2, Stmn1, LOC690109, Mrpl11, Fam162a, Ndufb7, Ccnd2, Wdr1, Cox14, Atp1b1, Habp4, Atp5mc3, Capn15,
LOC685548, Micos10, Fabp4, Ldhal1, Ndufa5, Nudt3, Btf3, Nlgn2, Atp6v0b, Wtap, Rpsa, Ran, RT1-Da, Kiaa1191, Tnni3, Cd74, Vegfa, Hhatl, Perp, Adsl, Xirp1, Pfdn1, Atp5f1c, Bag1, Psmb4,
Pxmp2, Lamtor4, Btbd1, Rpp14, Vps51, Tagln2, Ntmt1, Timm8a1, Rps8, Pfdn5, Cdkn1a, Gpcpd1, Esd, Aldh6a1, Atp5f1a, Decr1, Cisd1, Kgd4, Plec, Hsbp1, Rab5if, Depp1, Nptxr, Mrps14, Wdr13,
Slc25a4, Cs, Abra, Aifm1, Popdc2, Rnps1, Mpc1, Tpd52l1, Klf4, Phb2, Tnfsf12, Commd8, Napa, Cox7b, Cox8b, Dhdds, Ibsp, Baat, Mxd4, Mrps7, Arid2, Cxcl11, Iqsec2, Cav1, Hibadh,
Rhot1, Retsat, Tmem11, Dusp7, Acss2, Rps20, Bckdhb, Cmbl, Tsc22d4, Hprt1, Glul, Myl3, Lmcd1, Grpel1, Lmod2, Bmal1, Rps6, Plbd1, Nme2, Sh3bgr, Uqcc2, Ywhah, Card19, Mrpl30, Park7,
Zfp330, Atp5mc1, Tacr1, Arl8b, Chchd3, Acot13, Tmem204, Pdlim3, Hspe1, Sdhb, Dram2, Snw1, Adamts1, Lamp1, Ltap1, Adora3, Podxl, Mrps23, Gbe1, Vdac2, Btg2, Zfp638, Slc35f5, Cul3, Ndufb5,
Col6a3, Acat1, Inhbe, Ndufv2, Hrg, Lamb1, Babam2, Phlda1, Rpl23, Ppp2ca, Auh, Tceal8, Mrpl42, Sln, Acta1, Mrpl28, Wdr83os, Ccz1, Nit2, Mrps33, Macrod1, Gspt1, Pgap6, Anp32e, Snrnp27,
Snx3, Dnaja2, Mrpl16, Adprhl1, Fbxw5, Stard7, Etfb, Hspa8, Actr10, Zc3h15-ps3, Psme2, Ccdc141, Nexn, Hnrnpk, Pklr, Sdcbp, Glod5, Ckm, Fos, Mcee, Dynlt3, Gsta2, Timm10, Rmnd5a, Gnb1,
Pacsin2, Kcna2, Mlip, Tmod1, Zfp36l1, Mrpl53, Hk1, Pnpla2, Uba2, Cdk11bl1, Pkig, Cdv3l1, Txnip, Dusp2, Gtf2h5, Tcp11l2, G0s2, Acaa2, Mrps35, Smap2, Selenof, Tmem256, Ptpn11, Acadvl, Cavin3,
Mrpl32, Pde4dip, Vdac3, Mtmr2, Snrpb, Bag3, Sgcb, Ppp1r3c, Ankrd10, Churc1, Amfr, Trappc13, Tpm1, Wbp1l, Scn4a, Hmga2, Immt, Cox6a2, Mrps25, Banf1, Zfx, Cdc5l, Cpt1b, Dapk1, Suclg1,
Tmem134, Gstm1, Pccb, Psma4, Acadm, Clpx, Mrpl3, Ciao2b, Trim72, Stat3, Hadh, Ugp2, Ndufb11, Ca14, Dync1i2, Atf3, Mgp, Larp4b, Apoo, Rbbp7

Set: Procainamide-755 mg/kg in Water-Rat-Heart-5d
